Organism: Homo sapiens
Source: Enrichr library LINCS L1000 Chem Pert
Set type: genes differentially expressed after treatment with a drug or compound
Resource: https://clue.io/

Up-regulated or higher (60):
- ATP6V0A1 (ATPase H+ transporting V0 subunit a1)
- ADH5 (alcohol dehydrogenase 5 (class III), chi polypeptide)
- EMC8 (ER membrane protein complex subunit 8)
- GRN (granulin precursor)
- FRMPD4 (FERM and PDZ domain containing 4)
- COX5A (cytochrome c oxidase subunit 5A)
- PLS1 (plastin 1)
- CD24 (CD24 molecule)
- CMAS (cytidine monophosphate N-acetylneuraminic acid synthetase)
- HADHA (hydroxyacyl-CoA dehydrogenase trifunctional multienzyme complex subunit alpha)
- DPT (dermatopontin)
- ARRB2 (arrestin beta 2)
- CDC20 (cell division cycle 20)
- CCDC144A (coiled-coil domain containing 144A)
- ALDH3B1 (aldehyde dehydrogenase 3 family member B1)
- AGPAT1 (1-acylglycerol-3-phosphate O-acyltransferase 1)
- ALPG (alkaline phosphatase, germ cell)
- MACROH2A1 (macroH2A.1 histone)
- SYTL2 (synaptotagmin like 2)
- GAPDH (glyceraldehyde-3-phosphate dehydrogenase)
- ABI2 (abl interactor 2)
- H2BC21 (H2B clustered histone 21)
- ABCF2 (ATP binding cassette subfamily F member 2)
- CBX8 (chromobox 8)
- IGHM (immunoglobulin heavy constant mu)
- IGF1R (insulin like growth factor 1 receptor)
- ARMH3 (armadillo like helical domain containing 3)
- IL1R2 (interleukin 1 receptor type 2)
- DUSP7 (dual specificity phosphatase 7)
- DECR2 (2,4-dienoyl-CoA reductase 2)
- ATP6V1C1 (ATPase H+ transporting V1 subunit C1)
- CDC14B (cell division cycle 14B)
- DPY19L2P2 (DPY19L2 pseudogene 2)
- NALF2 (NALCN channel auxiliary factor 2)
- HSD17B11 (hydroxysteroid 17-beta dehydrogenase 11)
- DDX27 (DEAD-box helicase 27)
- ITSN1 (intersectin 1)
- NEUROG3 (neurogenin 3)
- TATDN2 (TatD DNase domain containing 2)
- BNIP3 (BCL2 interacting protein 3)
- ABCC3 (ATP binding cassette subfamily C member 3)
- ADCY9 (adenylate cyclase 9)
- ACTL7A (actin like 7A)
- MRPL12 (mitochondrial ribosomal protein L12)
- RELB (RELB proto-oncogene, NF-kB subunit)
- CARMIL1 (capping protein regulator and myosin 1 linker 1)
- AP1S1 (adaptor related protein complex 1 subunit sigma 1)
- APAF1 (apoptotic peptidase activating factor 1)
- JAG2 (jagged canonical Notch ligand 2)
- KCNQ2 (potassium voltage-gated channel subfamily Q member 2)
- DHX9 (DExH-box helicase 9)
- OSBPL7 (oxysterol binding protein like 7)
- RECK (reversion inducing cysteine rich protein with kazal motifs)
- DTNB (dystrobrevin beta)
- GYS1 (glycogen synthase 1)
- ITGB4 (integrin subunit beta 4)
- ATXN2L (ataxin 2 like)
- BBX (BBX high mobility group box domain containing)
- NR3C1 (nuclear receptor subfamily 3 group C member 1)
- IDS (iduronate 2-sulfatase)

Down-regulated or lower (46):
ACO2, ANKRD12, ASAP2, ATG9A, BSPRY, BZW1, CACNB2, CASKIN2, CCHCR1, CD81, CDC40, CEP104, CLN3, CPNE6, CPOX, CREB3L1, DPF2, DYNLL1, ELOVL1, EP300, ERBIN, ESR1, FAM171A1, FBXO5, FBXO9,
FKBP4, GLRA3, GOLGB1, HLF, HLTF, KAT6B, LDAH, LILRB3, LPGAT1, NPEPL1, PKLR, PPIA, PSMA7, REEP4, RFC2, RPA1, RREB1, TAF4, UBE3C, URI1, ZNF287

Gene set: CPC019 MCF7 6H-BRD-K65404805-10.0
